Organism: Mus musculus
Source: Enrichr library Gene Perturbations from GEO
Set type: genes differentially expressed after knockdown, knockout, mutation or overexpression of the named gene
Resource: http://www.ncbi.nlm.nih.gov/geo/

Up-regulated or higher (205):
Egr1, Srpk2, Gapdh, Prl, Prkcb, Celf4, Rpl32, Ubb-ps, Tspan7, Pgm2l1, Pcsk1n, Dpysl2, Hsp90ab1, Hpca, Ptma, Fam171b, Vcp, Kcna2, Srcin1, Npy, Gm4076, Psmb5, Kxd1, Gm12191, Gm12481,
Pttg1, Gstm1, Snurf, Malat1, Ptgds, Dynlt3, Cpe, Meg3, Ppp3ca, 3000002C10Rik, Alcam, Rpl7a, Bex1, Pgam1, Septin5, Efhd2, Cracdl, LOC100503721, Sparcl1, Rpl28, Bex2, Atp1a2, Vsnl1, Mef2c, Sst,
Snca, Calm1, Oip5os1, Cntn1, Rpl26, Psap, Tamalin, Vgf, Slc1a2, Stum, Cacnb4, Ap1s1, Rps21, Rheb, Fam107a, Zc3h15, AW046287, Basp1, Rps23, Tomm5, Rpl13, Tcl1b3, Cplx2, Rplp1, Jkamp,
Serpinb6e, Hba-a2, Atp2b1, Dtx3, Hsbp1, Cpne5, Rps3a1, Cox5b, Gm16374, Ncald, Kif5a, Rpl34, Ndufa13, Chn1, Hnrnpu, GM19558, Srp19, Tma7, Uchl1, Eef1a1, Stmn1, Apoe, Fth1, Gap43, Gm19439,
Cck, Actb, Celf1, Crym, Snhg11, Wipf3, Mt1, Caly, Hspa8, Pcdhga10, Gnal, Rps6-ps4, Gabrb2, Fam81a, Ndufs5, Mcts1, Ndrg4, Nsfl1c, Celf5, Ctxn1, Gpm6a, Uqcrb, Ank3, Gm6788, Map1b,
Fbxl16, Tmsb10, Rps7, Nfkbia, Glul, Rps5, Nr4a1, Camk2n1, Snrpc, Rpl17-ps10, Thy1, BC094435, Rps2, Calm2, Ppp2r1a, Klf9, C330006P03Rik, Snap25, Morf4l1-ps1, Pde2a, Plppr4, Cst3, Dnajb14, Rpl31-ps12, AY036118,
LOC630855, Ly6h, Tjp1, Gh, Rgs7bp, Atxn7l3b, Atp6v0c, Rab15, Ywhab, Ppia, Rpl9, Mtpn, Selenow, Ctss, Lsm7, Rps29, Eif1, Pdap1, Gm8225, Aldoc, Cpne6, Xist, Rtn1, Vxn, Rps6-ps2,
Ngef, Hbb-b1, Rps28, Srrm2, Oxct1, Cyfip2, Syt1, Dstn, Nceh1, Gda, Opcml, Tmsb4x, Rps15a, Per1, Hectd4, Ppp1r9a, Rpl38, Stx1a, Lamp5, Tafa2, Mt2, Gm10268, Hsp90b1, Rpl41, Actn4,
Olfm1, Sgk1, Rab6a, Sptbn1, Arhgap32

Down-regulated or lower (395):
Dap3, Actg1, Rabac1, Nek9, Ndrg2, Ldha, Grsf1, Sptan1, Ndufa8, Golga7, Rhoq, Camk2n2, Psmd6, Ppib, Vamp1, Ppp1ca, Atp5f1e, Asah1, Nat8l, Itgb8, Gm3150, H2az1, Uqcrh, H3f5, Timm17a,
Gprasp2, Acyp2, Tubb4a, Atp5f1b, Nfe2l1, Cops9, Aco2, Sptssa, Actr3, Paip2, Ndufb9, Pcp2, Coxfa4, Serinc1, Htra1, Dennd5a, Lxn, Atp5pb, H3f3a, Cbln3, Akap12, Chmp5, Syt4, Emc3, Ndufv2,
Rpl39, Calb1, Rps8, Tmed2, Nrep, Rpa1, Mdh2, Higd2a, Slc30a9, Uqcrc2, GM3601, Pfn1, Pltp, Pmch, Ca2, Mrpl16, Atp6v1g1, Acat1, Degs1, Mt3, Uqcr11, Tbca, Crtam, Psmb7, Tubb5,
Isca1, Scp2, Akr1a1, Psmd2, Npm1, Antkmt, Prkar1a, Capza2, Atp5pd, Phpt1, Aldh1a1, S100a16, Scg2, Plekhb1, Tmem50b, Pcp4, Rpl36al, Gm13430, St6galnac6, Canx, Tagln3, Snx17, Iscu, Cplx1, Ddx1,
Ndufb7, Vbp1, Plcxd2, Elp5, Nme1, Spp1, Mtres1, Psmc3, Ppp1r17, Ik, Naxe, Nrn1, Jtb, Gm13363, Plp1, Itih3, Cryab, Ramac, Snap47, Ndufa1, Stmn2, Ndufa9, Ccndbp1, Neurod1, Fkbp3,
Sumo1, Snhg8, Mapk10, Nkiras1, Cmas, Atp1b3, Atp6ap2, Skp1, RAB1, Anxa5, Rnf145, Gng3, Atp5mf, Phyhip, Idh3b, Hmox2, Ndufb6, Lamp1, Cd81, Gde1, Qdpr, Elovl5, Atp5po, Selenom, Ckmt1,
Cyrib, Cdk2ap1, Tkt, Suclg1, Chn2, Dnajb9, Gpi1, Klhl9, Lynx1, Atp5f1a, Ap2m1, Atp5f1c, Tprg1l, Dusp26, Gm5526, Ndufc1, Rplp0, Ppp1cc, Lamtor1, Gm10221, Ncdn, Cnp, Emc4, Fkbp2, Cbx6,
Pea15a, Cbln1, Tuba4a, Tmem147, Ndufb10, Gng11, Vdac3, Gja1, Ca8, Timm8b, Tuba1a, Tmem178, Stoml2, Gabarapl2, Elob, Hmgn2-ps1, Myl6, Acot7, Pgk1, Bcas1, Selenop, Fabp7, Bend6, Snrpe, Cct5,
Lsm5, Hspa4l, B230337E12Rik, Ndufa5, Dhx15, Pcnp, Tmcc2, Ckb, Tcp1, Cd83, Chchd2, Gabra6, Il2, Gfap, Clstn1, Ndufs2, Mid1ip1, Gcsh, Fh1, Enpp2, Rap1gap, LHFP, Washc5, Pvalb, Naca,
Gps1, Emc2, Amph, Cox7a2l, Ndufs1, Tpi1, Laptm4b, Pink1, Ccdc136, Rpl13a, Nae1, Mbp, Ndufv1, Stmn3, Eif4a2, Serf2, Fcf1, Dynll2, Polr2b, Bcap31, Eif2s3x, Lgals1, Rab3a, Mapk3, Sdc4,
Psmb6, Nefh, Hspa5, Ndn, Cox6c, Morf4l2, Ranbp1, Arl8a, Dynll1, Bud31, LOC100504949, Zbtb18, Tmx2, Smim48, Amfr, Septin4, Ndufs7, Rpl22l1, Resp18, Prune2, Ndufb3, Hexb, Fnta, Scg5, GM19550,
Appl2, Ndufb11, Cadps, Naa20, Nefl, Psmb4, Hpf1, Taldo1, Cadps2, Mrfap1, Uqcrfs1, Itm2a, Aqp4, Gpr37, Aurkaip1, Apod, En2, Hpcal1, Nedd8, Glrb, Cnn3, Acat2, Edf1, Ndfip1, Ndufb5,
Rps27rt, Ldhb, Hmgcs1, Trappc2b, Rpl4, Atp5mk, Bag1, Psmc2, Polr2k, Rpl22, Arl3, Snx2, Dbi, Arxes2, Pam, Kcnk1, Tomm20, Rtca, Laptm4a, Calb2, Vapa, Trim32, Glrx5, Srp14, Atp1b2,
Clip3, Tuba1b, Serpine2, Uqcrc1, Olig1, Gprasp1, Cct6a, Nudc, Ndufb2, Swi5, Pkm, Srsf5, Eef1g, Uqcc2, Capns1, Iqschfp, Ttr, Park7, Pmp22, Tspan3, Saraf, Snrnp27, P4hb, Tmem9b, Zic1,
Arhgdia, Sphkap, Sec23a, Gpx4, Cycs, Dmxl2, Cstb, Trnp1, Rps18-ps6, Idh3g, S100b, Dad1, Kcnj10, Arl6ip5, Pfn2, Lztr1, Clu, Dazap2, Trappc3, Ank, Btg1, Sucla2, Ndufv3, Bdh1, Ywhaq,
Ndufb8, Trf, Vdac2, Atp6v0b, Prdx5, Ndufa6, Klc1, Cd9, Dnm1, Hint1, Dcaf11, Aggf1, Sdcbp, Tmem184c, Dusp1, Vim, Cacybp, Trir, Erp29, Abhd3

Gene set: Mfi2 KO mouse GSE4523 sample 975
Study: GSE4523
